Gene set: 9hr ethionine
Species: Rattus norvegicus
Database: Enrichr library TG GATES 2020
Set type: genes differentially expressed in rat or human cells and tissues after a compound
Resource: https://toxico.nibiohn.go.jp/english/

Genes (1155):
2510039O18Rikl, 4933427D14Rikl, Aasdh, Abca1, Abca3, Abca8, Abcc2, Abcg2, Abcg5, Abhd13, Abhd2, Abhd5, Abt1, Acad11, Acadsb, Acat2, Acbd4, Acot13, Acot9, Acss2, Actn1, Actn2, Acvr1c, Adar, Adck2,
Adck5, Adcyap1r1, Adgre1, Adgrl2, Adgrv1, Adh4, Adh7, Adipor2, Adora2b, Adss1, Aen, Aff4, Afmid, Ago1, Agpat3, AK3L2-PS, Ak4, Akap1, Akap11, Akap8l, Akr1c3, Akr1e2, Akr7a3, AKR7A5, Alg13,
Alkbh5, Anapc1, Anapc10, Ankh, Ankrd49, Ankrd50, Anks4b, Anp32a, Anxa7, Dao, Apol9a, Appl2, Aqp8, Arap1, Arf6, Arfgap3, Arhgap26, Arhgap42, Arhgap5, Arhgef26, Arid1b, Arl13b, Arl4a, Arl5a, Armc1,
Armc10, Arrb2, Asb6, Asb8, Aspdh, Asph, Atad2, Atf5, Atg101, Atp13a5, Atp23, Atp8b4, Atpsckmt, Atxn10, Atxn1l, Atxn7l1, Azin2, B3gnt2, B4galnt1, Bag5, Bambi, Batf2, Bcdin3d, Bckdk, Bdh1,
Bdh2, Bet1, Bet1l, Bfar, Bhlhe41, Blcap, Bloc1s4, Bmf, Bmp2k, Bmyc, Brf2, Btbd3, Btg3, C10h17orf58, C12h12orf43, C13h1orf74, C17h5orf24, C1galt1, C1galt1c1, C1h19orf12, C1h6orf120, C20h6orf136, C5h1orf50, C8h11orf65, Ca14,
Cables2, Cactin, Cald1, Camlg, Cant1, Cast, CAT4, Cav2, Cavin3, Cbx2, Cbx8, Ccdc28a, Ccdc51, Ccdc59, Ccdc71, Ccdc86, Ccdc91, Ccdc97, Ccnb2, Ccng1, Ccnl2, Ccnt2, Ccny, Ccser2, Cdadc1,
Cdc26, Cdh2, Cdip1, Cdk18, Cdk9, Cdkn1a, Cdkn2aip, Ceacam1, Cebpz, Cenpk, Cenpl, Cenpv, Cep350, Cep44, Cfap298, Cggbp1, Cgn, Cgnl1, Chac2, Chchd7, Chd1l, Chd9, Chek1, Chmp1b, Chn2,
Chtf8, Cidec, Cilk1, Cinp, Cited2, Cks1b, Cks2, Clcn5, Cldn25, Clec2d2l2, Cmpk2, Cmtm8, Cnot9, Cnpl, Coa5, Cog8, Coil, Commd2, Cops7a, Coq10a, Coq10b, COX20B, Cpne8, Cpt1a, Crb3,
Crebzf, Creld2, Crem, Cry2, Crybg2, Cryl1, Cryz, Csf1, Csrnp1, Ctf1, Ctnnal1, Ctr9, Cxcl10, Cxcl11, Cxxc1, Cxxc5, Cyfip2, Cyp51, Cyp7a1, Dab2ip, Daxx, Dbr1, Dcaf5, Dcaf6, Dcun1d4,
Ddx20, Ddx31, Ddx42, Ddx46, Ddx52, Decr2, Dedd, Dedd2, Degs1, Dennd4c, Deptor, Det1, Dffa, Dhcr7, Dhdds, Dhrs1, Dhx58, Dicer1, Dio1, Dipk2a, Dlgap1, Dnaaf9, Dnajb14, Dnajb5, Dnajc14,
Dnajc30, Dnase1l1, Uox, Dnase2b, Dock6, Dolk, Dph5, Dpy19l3, Dstl1, Dtx3l, Dynll2, Dyrk1a, Dyrk2, Eapp, Ebpl, Echdc1, Echdc3, Eci3, Eef1e1, Egr1, Ehd1, Eid1, Eif1a, Eif2ak2, Elapor1, Elavl1,
Elmo3, Eloa, Elovl2, Elp6, Enc1, Enpp4, Epb41l5, Epc1, Epcam, Eppk1, Erg28, Esrrg, Etfrf1, Etv3, Exd2, Exoc8, Fabp12, Fabp5, Fadd, Fads1, Fahd1, Fam117a, Fam117b, Fam20c, Fam220a,
Fam222b, Fam32a, Fam8a1, Fasn, Fbxl17l1, Fbxo33, Fbxo45, Fbxo6, Fbxw2, Fdft1, Fem1b, Fem1c, Fen1, Fgf21, Fgfbp3, Fgr, Fkbp11, Fkbpl, Flot1, Fndc3a, Foxa1, Foxa2, Foxh1, Fpgt, Frrs1,
Frs2, Fxyd1, G3bp2, Gabpa, Gabpb1, Gadd45a, Gadd45g, Galk1, Galm, Galnt2, Galt, Gars1, Gas5, Gas6, Gba1, Gckr, Gclm, Gemin7, Get1, Gfra1, Gga2, Ggct, Gkap1, Glyat, Glyctk,
GM13377, GM44505, GM50478, Gmppb, Gnb1l, Gne, Golt1b, Gpm6a, Gpn2, Gpr146, Gpr155, Gpr68, Grb14, Grwd1, Gsdmd, Gss, Gstm4, Gtf2e2, Gtf2i, Gtf3a, Gucy1b2, Gypc, Gys2, H1f0, H1f6,
H2bc21, H2BC7, H3c1, H4cl1, H6pd, Haao, Hacl2, Hao1, Hao2, Hapstr1, Harbi1, Hdc, Hdgf, Hdhd3, Hdip1, Hdlbp, Helq, Helz2, Herc6, Hes6, Hexim1, Hexim2, Hgsnat, Hint3, Hivep1,
Hlcs, Hmgcr, Hmgn3, Hnf1b, Hnrnpa0, Hnrnpa3, Hnrnpd, Hnrnpl, Hnrnpu, Hps6, Hsd17b2, Hsd3b7, Hsf2, Hsp90ab1, Hspa4, Hspb1, Hspb6, Htra1, Ice1, Id2, Id4, Ier2, Ifi35, Ifi44, Ifi44l,
Ifih1, Ifit2, Ifit3, Ifnar1, Ifrd1, Ift25, Iftap, Igf2bp1, Igf2bp3, Igfals, Igtp, Ikzf5, Il1r1, Il33, Il7, Impdh2, Inhbc, Inhbe, Insig1, Ipmk, Irak2, Irf2bp1, Irf3, Irf7, Irf9,
IRGM1, Irgm2, Irx1, Isg15, Isoc2b, Itga5, Itprid2, Ivns1abp, Jade1, Jam3, Jpt2, Jun, Katnbl1, Kbtbd2, Kbtbd3, Kbtbd4, Kctd13, Kctd6, Keap1, Khk, Kiaa1958, Kif13a, Klf10, Klf11, Klf3,
Klhdc7a, Klhl18, Klhl25, Klhl42, Kng2, Knstrn, Krr1, Krt87, Kti12, L3hypdh, Lactb2, Large1, Larp4b, Lats1, Lcmt2, Ldlrad4, Letm1, Lig3, Lima1, Lims2, Lin7a, Llph, Limd1, Lmo7, Lnx2,
LOC100909928, LOC100910424, LOC100911506, LOC100911806, LOC100912002, LOC100912041, LOC100912151, LOC100912167, LOC102546432, LOC102546784, LOC102550246, LOC102550824, LOC102552343, LOC102553883, LOC102554026, LOC102554481, LOC102554630, LOC120102855, LOC500013, LOC501038, LOC684841, Lpar2, Lpcat3, Lrif1, Lrp12,
Lrp3, Lrrc47, Lrrc57, Ltbp4, Luc7l1, Lyrm2, Lysmd3, Mab21l3, Macir, Maco1, Mad1l1, Mad2l1bp, Maged1, Mageh1, Mal2, Map2k6, Map3k4, Mapk1ip1l, Mapk6, Mapk9, Mau2, Mb21d2, Mcee, Mcf2l, Mcm5,
Mcm6, Mdm2, Mdm4, Me1, Med1, Med21, Med28, Med7, Mesd, Mettl16, Mettl5, MFAP1B, Mfap3, Mfsd2a, Mgam, Mgat2, Mgll, Mid2, Mios, Mitd1, Mlxipl, Mnd1, Mospd2, Mpdz, Mplkip,
Mppe1, Mri1, Mro, Mrpl2, Mrpl40, Mrpl43, Msantd4, Mta1, Mta3, MTERF1A, Mterf4, Mtf1, Mtfp1, Mthfr, Mx1, Mx2, Mylk, Myo1e, Myorg, Mzt1, Mzt2, N4bp1, N4bp2, N4bp2l1, Naa30,
Naa60, Nadsyn1, NAIP3, Nap1l1, Nat8, Ncapg2, Nck1, Ncoa1, Ndst1, Ndufaf4, Ndufaf7, Ndufv3, Nectin2, Nectin3, Nedd4l, Neil1, Nemf, Nfe2, Nfe2l1, Nfe2l2, Nfx1, Nfya, Nmi, Nmral1, Nmrk1,
Nol12, Nol8, Nosip, Nr1i2, Nr1i3, Nr2c1, Nr3c1, Nrcam, Nsdhl, Nsmce3, Nt5dc1, Nt5e, Nudt12, Nudt16, Nudt18, Nup37, Nus1, Nxt1, Nxt2, Oaf, Oas1b, Oasl2, Oga, Ogfr, Ogt,
Optn, Orai3, Osbpl1a, Oser1, Osgin1, Osgin2, Ostn, Oxld1, Oxnad1, P2rx7, P2ry2, Pak1ip1, Pald1, Pank1, Pank2, Papola, Papss2, Paqr9, Pard3, Parp12, Parp9, Patj, Pawr, Pced1b, Pcmtd2,
Pcp4l1, Pcsk9, Pctp, Pcyt2, Pdcl1-ps1, Pde12, Pdf, Pdk2, Pdk4, Pdlim1, Pdp1, Pdrg1, Pdzd8, Peli1, Pelo, Pex13, Pex39, Pfkfb1, Pgam5, Pgp, Phf19, Phf3, Phlda3, Phlpp1, Phospho2,
Pias3, Pigh, Pigu, Pigx, Pkdcc, Pklr, Pla2g12a, PLAC9A, Plau, Pld1, Pld3, Plekhb1, Plekhf2, Plin2, Plin3, Plk2, Plpp2, Plpp7, Pls1, Pmepa1, Pmp22, Pmvk, Pnck, Pnkd, Pnpt1,
Pnrc1, Pogz, Pold3, Polr1b, Polr1e, Polr2a, Polr2d, Polr3k, Pomgnt2, Pop1, Pop7, Ppara, Ppm1d, Ppm1l, Ppox, Ppp1r14a, Ppp1r21, Ppp1r3b, Ppp1r8, Ppp2r2d, Ppp2r5e, Ppp3cb, Ppp4r2, Pqbp1, Prcp,
Prdm10, Prkag2, Prkra, Prorsd1, Proser2, Prpf3, Prpf4b, Prr14l, Prr5, Prss36, Prtg, Prune2, Prxl2c, Psat1, Psmb4, Psmc3, Psmc5, Psmg1, Pspc1, Ptgis, Ptgr1, Ptgr2, Ptgr3, Ptprk, Ptrh2,
Purb, Pxdc1, Pxmp4, Pxylp1, Pycr3, Qpctl, Qprt, R3hdm2, Rab11a, Rab17, Rab20, Rab21, Rab2b, Rab33b, Rab34, Rab38, Rab3ip, Rabggta, Rabggtb, Ralgps2, Raph1, Rarb, Rarres1, Rb1, Rbbp6,
Rbbp7, Rbbp9, Rbfox2, Rbks, Rbl2, Rbm15, Rbm26, Rbm33, Rbm43, Rbm48, Rbpms, Rcan2, Rcbtb2, Rdh11, Rdh14, Rdh5, RGD1311745, RGD1559600, Rgs16, Rgs4, Rhobtb3, Rhof, Rig1, Riox1, Ripk2,
Ripk4, Rmi1, Rnase4, Rnaseh2b, Rnf113a2, Rnf121, Rnf138, Rnf139, Rnf146, Rnf151, Rnf166, Rnf168, Rnf170, Rnf19a, Rnf20, Rnf213, Rnf25, Rnpc3, Robo2, Rora, Rpl7, Rpp25l, Rps6ka1, Rps6kb1, Rraga,
Rrs1, Rrs1-ps9, Rsad2, Rtp4, Rundc1, Rusf1, Rwdd3, Rxrg, Rxylt1, Rybp, S1pr1, Sac3d1, Sall1, Samd8, Samd9l2, Samm50, Sar1a, Sat2, Sbk1, Scaf11, Scaf8, Scarb1, Sclt1, Scly, Scrn2,
Sdr42e1, Sdsl, Sec14l2, Sec31a, Selenon, Sema4g, Sephs1, Sertad1, Setd2, Setd4, Sfmbt2, Sfxn1, Sfxn5, Sh3bgrl2, Sh3bp4, Sh3bp5, Sh3gl3, Siah1, Sigirr, Sik3, Slc11a2, Slc13a3, Slc16a12, Slc17a4, Slc1a2,
Slc20a2, Slc22a5, Slc23a2, Slc25a1, Slc25a10, Slc25a23, Slc25a46, Slc26a1, Slc29a1, Slc2a5, Slc2a9, Slc30a1, Slc30a6, Slc33a1, Slc35b2, Slc35f6, Slc38a2, Slc38a3, Slc38a9, Slc39a10, Slc39a3, Ca1, Slc60a2a, Slc67a2, Slc6a13,
Slc6a6, Slc6a9, Slc7a6os, Slfn5, Smap2, Smarcal1, Smg6, Smg8, Smim20, Smoc1, Smyd2, Smyd4, Snap23, Snrpb2, Snx1, Snx16, Socs5, Socs6, Socs7, Son, Sowahc, Spa17, Spatc1l, Spats2l, Spink1,
Spring1, Sptan1, Srrm2, Srsf6, Srsf9, Ssh2, St6gal1, Stap2, Stat1, Stbd1, Steap3, Stk24, Stra6l, Stx2, Stxbp6, Sult1c2a, Syncrip, Syne2, Tada2b, Taf1c, Taf3, Tank, Tap1, Tapt1, Tardbp,
Tars1, Tbc1d31, Tbc1d9, Tbcc, Tbcel, Tc2n, Tcea3, Tcf20, Tcp11l2, TCPM1, Tefm, Tent4a, Tent5a, Terf2ip, Them7, Thnsl2, Thoc5, Ticam1, Timm17a, Timmdc1, Tkfc, Tlcd4, Tm9sf4, Tmcc3, Tmed3,
Tmed9, Tmem11, Tmem115, Tmem127, Tmem132a, Tmem17, Tmem179b, Tmem218, Tmem219, Tmem37, Tmem50b, Tmem53, Tmem97, Tmlhe, Tnfaip8l1, Tnfrsf12a, Tnrc6a, Tob1, Tom1l2, Topbp1, Topors, Tor1aip2, Tor3a, Tp53bp2, Tp53i13,
Tp53inp2, Tp53rka, Tp53rkb, Trabd, Traf6, Trafd1, Trak1, Tram1, Trim2, Trim26, Trim27, TRIM30E-PS1, Trim59, Trim8, Trmt10c, Trmt5, Tsc22d1, Tspyl1, Tsr1, Tssc4, Tstd1, Ttc17, Ttpal, Tubb5, Txndc5,
Tyw2, Tyw5, Uba5, Uba7, Ubap1, Ube2f, Ube2i-ps4, Ube2m, Ubn1, Ubr2, Ubtf, Ugt2b1, Ugt2b34, Ulk2, Upf2, Urad, Urb2, Uri1, Usp10, Usp18, Usp38, Usp42, Usp47, Usp48, Uspl1,
Utp15, Utp3, Vangl1, Vcpip1, Vegfb, Vegfc, Veph1, Vps33a, Vps54, Vxn, Washc4, Wbp4, WDR20RT, Wdr48, Wdr53, Wdr73, Wdr89, Wrnip1, Wtap, Wwc1, Xkr8, Ythdc1, Ythdf1, Ythdf2, Zbtb18,
Zbtb20, Zbtb35, Zbtb39, Zbtb4, Zbtb6, Zbtb9, Zc3h10, Zc3h4, Zc3h8, Zcchc24, Zdhhc23, Zdhhc5, Zer1, Zfhx4, Zfp143, Zfp148, Zfp202, Zfp212, Zfp219, Zfp260, Zfp277, Zfp287, Zfp292, Zfp36l1, Zfp385a,
Zfp386, Zfp451, Zfp496, Zfp512b, Zfp518b, Zfp524, Zfp598, Zfp622, Zfp629, Zfp639, Zfp654, Zfp688, Zfp704, ZFP750, Zfp874b, Zfp955a, Zfr, Zfx, Zfyve21, Zhx1, Zhx2, Zkscan1, Zkscan5, Zmat1, Zmym1,
Zmym5, Znhit2, Zwint, Zxdc
